Organism: Homo sapiens
Source: Enrichr library Old CMAP
Set type: genes differentially expressed after treatment with a drug or compound
Resource: http://www.broadinstitute.org/cmap/

Up-regulated or higher (100):
- ZNF783 (zinc finger protein 783)
- ELK1 (ETS transcription factor ELK1)
- ZCCHC24 (zinc finger CCHC-type containing 24)
- RRP15 (ribosomal RNA processing 15 homolog)
- HDAC5 (histone deacetylase 5)
- ZNF507 (zinc finger protein 507)
- ERN2 (endoplasmic reticulum to nucleus signaling 2)
- ZKSCAN1 (zinc finger with KRAB and SCAN domains 1)
- LINC00339 (long independently transcribed non-coding RNA 339)
- ERCC4 (ERCC excision repair 4, endonuclease catalytic subunit)
- SEC31B (SEC31 homolog B, COPII component)
- UTP14A (UTP14A small subunit processome component)
- HUS1 (HUS1 checkpoint clamp component)
- IRF2BP1 (interferon regulatory factor 2 binding protein 1)
- PTDSS2 (phosphatidylserine synthase 2)
- CCDC85C (coiled-coil domain containing 85C)
- DIP2A (DIP2 acetate--CoA ligase A)
- CHAF1B (chromatin assembly factor 1 subunit B)
- LRRC41 (leucine rich repeat containing 41)
- PPIL2 (peptidylprolyl isomerase like 2)
- SLC11A2 (solute carrier family 11 member 2)
- MEF2D (myocyte enhancer factor 2D)
- NR4A1 (nuclear receptor subfamily 4 group A member 1)
- PAFAH1B3 (platelet activating factor acetylhydrolase 1b catalytic subunit 3)
- GFPT1 (glutamine--fructose-6-phosphate transaminase 1)
- TBC1D30 (TBC1 domain family member 30)
- MAFF (MAF bZIP transcription factor F)
- DDAH2 (DDAH family member 2, ADMA-independent)
- DMAC2 (distal membrane arm assembly component 2)
- CDK9 (cyclin dependent kinase 9)
- FAM168B (family with sequence similarity 168 member B)
- MAPK3 (mitogen-activated protein kinase 3)
- ELF4 (E74 like ETS transcription factor 4)
- ARHGAP33 (Rho GTPase activating protein 33)
- ZC3H13 (zinc finger CCCH-type containing 13)
- SLC23A2 (solute carrier family 23 member 2)
- LOC157627
- ANXA11 (annexin A11)
- CLCN3 (Cl-/H+ antiporter 3)
- DGCR8 (DGCR8 microprocessor complex subunit)
- TCTN1 (tectonic family member 1)
- MTCL2 (microtubule crosslinking factor 2)
- LOC100287076
- HNRNPH3 (heterogeneous nuclear ribonucleoprotein H3)
- GLYR1 (glyoxylate reductase 1 homolog)
- LSP1 (lymphocyte specific protein 1)
- SRD5A1 (steroid 5 alpha-reductase 1)
- B4GALT1 (beta-1,4-galactosyltransferase 1)
- MUL1 (mitochondrial E3 ubiquitin protein ligase 1)
- SENP3 (SUMO specific peptidase 3)
- LTBR (lymphotoxin beta receptor)
- LRP12 (LDL receptor related protein 12)
- CCN3 (cellular communication network factor 3)
- ADAMTS12 (ADAM metallopeptidase with thrombospondin type 1 motif 12)
- MAP3K2 (mitogen-activated protein kinase kinase kinase 2)
- SPIDR (scaffold protein involved in DNA repair)
- CREB3 (cAMP responsive element binding protein 3)
- MKS1 (MKS transition zone complex subunit 1)
- RBFOX2 (RNA binding fox-1 homolog 2)
- BTN3A2 (butyrophilin subfamily 3 member A2)
- PACC1 (proton activated chloride channel 1)
- LOC100287927
- RAB29 (RAB29, member RAS oncogene family)
- GALNT1 (polypeptide N-acetylgalactosaminyltransferase 1)
- POLD4 (DNA polymerase delta 4, accessory subunit)
- IL11RA (interleukin 11 receptor subunit alpha)
- NAGPA (N-acetylglucosamine-1-phosphodiester alpha-N-acetylglucosaminidase)
- MAP3K7CL (MAP3K7 C-terminal like)
- PAK1IP1 (PAK1 interacting protein 1)
- SUGP1 (SURP and G-patch domain containing 1)
- GLRX3 (glutaredoxin 3)
- TLE1 (TLE family member 1, transcriptional corepressor)
- ZNF408 (zinc finger protein 408)
- MAP2K5 (mitogen-activated protein kinase kinase 5)
- CTNND1 (catenin delta 1)
- GGA2 (golgi associated, gamma adaptin ear containing, ARF binding protein 2)
- KYNU (kynureninase)
- MYCL (MYCL proto-oncogene, bHLH transcription factor)
- GSR (glutathione-disulfide reductase)
- KCNN2 (potassium calcium-activated channel subfamily N member 2)
- LOC729991
- CNOT8 (CCR4-NOT transcription complex subunit 8)
- IDUA (alpha-L-iduronidase)
- TMEM127 (transmembrane protein 127)
- ECSIT (ECSIT signaling integrator)
- NF1 (neurofibromin 1)
- OGFR (opioid growth factor receptor)
- ADD3 (adducin 3)
- SECISBP2L (SECIS binding protein 2 like)
- CXCR3 (C-X-C motif chemokine receptor 3)
- TNFSF13 (TNF superfamily member 13)
- RIC8B (RIC8 guanine nucleotide exchange factor B)
- TFR2 (transferrin receptor 2)
- MED31 (mediator complex subunit 31)
- SEC23IP (SEC23 interacting protein)
- HP1BP3 (heterochromatin protein 1 binding protein 3)
- TK2 (thymidine kinase 2)
- HIGD2A (HIG1 hypoxia inducible domain family member 2A)
- TRA (T cell receptor alpha locus)
- PON2 (paraoxonase 2)

Down-regulated or lower (100):
- ABCD3 (ATP binding cassette subfamily D member 3)
- ACTN4 (actinin alpha 4)
- ANAPC2 (anaphase promoting complex subunit 2)
- ANKRA2 (ankyrin repeat family A member 2)
- ANKRD11 (ankyrin repeat domain 11)
- ASAP1 (ArfGAP with SH3 domain, ankyrin repeat and PH domain 1)
- AVEN (apoptosis and caspase activation inhibitor)
- B3GNT1
- B4GALT2 (beta-1,4-galactosyltransferase 2)
- BLVRB (biliverdin reductase B)
- BSDC1 (BSD domain containing 1)
- CASZ1 (castor zinc finger 1)
- CCNE1 (cyclin E1)
- CHMP1A (charged multivesicular body protein 1A)
- CHRNA2 (cholinergic receptor nicotinic alpha 2 subunit)
- CHST10 (carbohydrate sulfotransferase 10)
- CHST4 (carbohydrate sulfotransferase 4)
- CIC (capicua transcriptional repressor)
- CIDEB (cell death inducing DFFA like effector b)
- CLCN6 (Cl-/H+ antiporter 6)
- CLEC7A (C-type lectin domain containing 7A)
- COMMD10 (COMM domain containing 10)
- CSTF3 (cleavage stimulation factor subunit 3)
- DDX54 (DEAD-box helicase 54)
- DNAJB14 (DnaJ heat shock protein family (Hsp40) member B14)
- EFL1 (elongation factor like GTPase 1)
- EMD (emerin)
- FAM114A2 (family with sequence similarity 114 member A2)
- FAM174C (family with sequence similarity 174 member C)
- FBXO5 (F-box protein 5)
- GLOD4 (glyoxalase domain containing 4)
- GOLGA3 (golgin A3)
- GPR183 (G protein-coupled receptor 183)
- GTPBP6 (GTP binding protein 6)
- HCAR3 (hydroxycarboxylic acid receptor 3)
- IER3IP1 (immediate early response 3 interacting protein 1)
- IFNA17 (interferon alpha 17)
- IP6K2 (inositol hexakisphosphate kinase 2)
- KCTD3 (potassium channel tetramerization domain containing 3)
- KIF20B (kinesin family member 20B)
- LOC100288387
- LOC202181
- LOC80054
- LY75 (lymphocyte antigen 75)
- MAN2C1 (mannosidase alpha class 2C member 1)
- MCM9 (minichromosome maintenance 9 homologous recombination repair factor)
- MINPP1 (multiple inositol-polyphosphate phosphatase 1)
- MPP3 (MAGUK p55 scaffold protein 3)
- MRGBP (MRG domain binding protein)
- MRPL52 (mitochondrial ribosomal protein L52)
- MS4A6A (membrane spanning 4-domains A6A)
- MSL2 (MSL complex subunit 2)
- MTG1 (mitochondrial ribosome associated GTPase 1)
- NACA4P (NACA family member 4, pseudogene)
- NACC2 (NACC family member 2)
- NDUFAF4 (NADH:ubiquinone oxidoreductase complex assembly factor 4)
- NIP7 (nucleolar pre-rRNA processing protein NIP7)
- NIPA2 (NIPA magnesium transporter 2)
- NUBP2 (NUBP iron-sulfur cluster assembly factor 2, cytosolic)
- NUDT9 (nudix hydrolase 9)
- OR7E37P (olfactory receptor family 7 subfamily E member 37 pseudogene)
- PAQR3 (progestin and adipoQ receptor family member 3)
- PARM1 (prostate androgen-regulated mucin-like protein 1)
- PARP6 (poly(ADP-ribose) polymerase family member 6)
- PHKG2 (phosphorylase kinase catalytic subunit gamma 2)
- PIGK (phosphatidylinositol glycan anchor biosynthesis class K)
- PIK3C2B (phosphatidylinositol-4-phosphate 3-kinase catalytic subunit type 2 beta)
- PIP5K1C (phosphatidylinositol-4-phosphate 5-kinase type 1 gamma)
- PLCD1 (phospholipase C delta 1)
- PTBP2 (polypyrimidine tract binding protein 2)
- PTPN4 (protein tyrosine phosphatase non-receptor type 4)
- RAB3IL1 (RAB3A interacting protein like 1)
- RFPL3 (ret finger protein like 3)
- RHPN1-AS1 (RHPN1 antisense RNA 1)
- RPL23AP32 (ribosomal protein L23a pseudogene 32)
- SAMHD1 (SAM and HD domain containing deoxynucleoside triphosphate triphosphohydrolase 1)
- SELP (selectin P)
- SERPINE2 (serpin family E member 2)
- SNX15 (sorting nexin 15)
- ST3GAL5 (ST3 beta-galactoside alpha-2,3-sialyltransferase 5)
- STRA13
- SUSD6 (sushi domain containing 6)
- SUV39H1 (SUV39H1 histone lysine methyltransferase)
- TENT5A (terminal nucleotidyltransferase 5A)
- THAP7 (THAP domain containing 7)
- TINF2 (TERF1 interacting nuclear factor 2)
- TIPIN (TIMELESS interacting protein)
- TMEM183A (transmembrane protein 183A)
- TMEM43 (transmembrane protein 43)
- TOB1 (transducer of ERBB2, 1)
- TRAPPC11 (trafficking protein particle complex subunit 11)
- TSEN34 (tRNA splicing endonuclease subunit 34)
- TSPAN14 (tetraspanin 14)
- TYW2 (tRNA wybutosine-synthesizing protein 2)
- UBE2M (ubiquitin conjugating enzyme E2 M)
- UBE2NL (ubiquitin conjugating enzyme E2 N like (gene/pseudogene))
- WT1-AS (WT1 antisense RNA)
- ZFP30 (ZFP30 zinc finger protein)
- ZIM2 (zinc finger imprinted 2)
- ZNF223 (zinc finger protein 223)

Set: chloroquine-1719
